# 9hr omeprazole

Organism: Rattus norvegicus
Source: Enrichr library TG GATES 2020
Set type: genes differentially expressed in rat or human cells and tissues after a compound
Resource: https://toxico.nibiohn.go.jp/english/

Genes (669):
Marcks, Cebpz, Csrp1, Igf2bp3, Tfrc, Frat2, Pcyox1, C1galt1, Fbxo27, Lrp11, Zfhx3, Ppox, Ei24, Cavin2, Ccdc86, Myc, Polr3g, Smc2, Etfrf1, Arsa, Slc39a8, Cep76, Pnkd, Spart, Atp11c,
Id2, Polr1b, Cemip, Fbxo21, Hsd11b2, Ppp1cb, LOC102555928, Usp24, Cited2, Rarb, Nfib, Epha3, Yars1, L3mbtl2, Luc7l2, Sc5d, Zdhhc7, Serpine2, Ptprc, Por, Cgn, Inhba, Fmo1, Snrnp48, Srxn1,
Ddb2, Ccny, Plekhb1, Tob1, Pmm1, Ca8, Cmtm6, Cyp17a1, Mpzl2, Reps2, Ppp4r2, Pnck, Enpp1, Psma1, Adpgk, Dst, Znrf2, Xpnpep2, Setd4, Cdh2, Sall1, Scyl3, Amacr, Nop56, Terf1,
Eif2s3y, Rfx7, Tm9sf3, Alcam, Rbfox2, GM20498, Zpr1, Tmem263, Fam174c, Pde4b, Trub1, Zfp770, Rrp12, Id4, Pcmtd2, Zc3h11a, Tspan6, Fgf21, Miox, Iars1, Fdft1, Sesn1, Cds2, Rell1, Lgals8,
Myo1d, Kti12, Smoc1, Me1, Pmepa1, Zbtb43, Lypla1, Mpdz, Ptprm, Pgpep1, Creg1, Slc22a23, Exosc5, Gprc5c, Sdc1, Chek1, Tmt1b, Zbtb18, Golph3l, Pak1ip1, Krt7, Hat1, Pdk2, Nolc1, Ccl9,
Mageh1, Sppl2a, Ccne2, Kmo, Raf1, Rnaseh2a, Tk1, Dpagt1, Wfdc21, Mtmr4, Phf6, Il1r1, Mdm2, Nop16, Psmd14, Gpr155, Tspan3, Sass6, Gpat4, Amot, Nars1, Ruvbl2, Galm, Rab5if, Daam1,
Ptprs, Impdh2, Ctps1, Atp5if1, Mturn, Ccnd1, Lap3, Ocln, Tmem50b, Slc9a6, Hmgcr, Foxa3, Olfml3, Atf5, CGCT, Gclm, Tsr1, Tbl3, Dsc1, Lasp1, Wdr46, Ppcs, Acox3, Islr, Tgm2,
Dsg2, Nqo1, Snx10, Manba, Gpt2, Prrc2a, Ptprd, RT1-T24-4, Bmp4, Eif2ak3, Ap3s1, Kif26b, Acsl1, Tma16, Ca2, Zfyve21, Sec22a, Slc2a9, Erp44, Ndufaf4, Rdx, Acsm2, E2f2, Krt13, Zfpm1,
Tbce, Pa2g4, Lgr4, Frk, Atp8b1, Slc6a9, Asph, Mcm4, St6gal1, Pcbp4, Prkcb, Ptprj, Abcc4, Cxcl13, Icoslg, Rnf141, Slc17a3, Echdc1, Kcnj15, MCHM2, Insig2, Atrn, Smc4, Cks2, Fam117b,
Smim1, Mims2, Gadd45a, Dyrk2, Adamts7, Foxh1, Bckdk, Tm2d3, Ncald, Apoa5, Atp2b2, Ttc27, Qsox2, Zfp260, Zbtb38, Fabp5, Eef1e1, Plin2, Htatip2, Smagp, Cyp26a1, Nsdhl, Clec14a, Aldh1a7, Mat2a,
Sumf1, Onecut2, Pdia5, Slc3a2, Parva, Ociad2, Ctsl, Stx2, Adap2, Pcmtd1, Thg1l, Rmdn2, Hycc2, C2cd2l, Chrm5, Slc19a2, Tent5a, Cdadc1, Eif2ak2, Calml4, Fn3krp, Acbd4, Zfand2a, Zfp292, Dab2ip,
Avpr1a, Fam149a, Trpm7, Zeb2, ZMIZ1OS1, Cavin3, Adh7, Rdh11, Tbc1d14, Pspc1, Ash1l, Per2, Nploc4, Cic, H6pd, Eprs1, Dixdc1, Kat2b, Fhit, Apex1, Ptgis, Topbp1, Vsig10, Golim4, Glrx,
Selenop, Rb1, Psmg2, Gsr, Smad7, Slc25a23, Tasor, Fchsd2, Ubqln2, Hsph1, Irf6, Shank2, Mmut, Atf4, Tor1aip2, Plxna2, Snx24, Tmem41a, Timeless, Sqstm1, Micu2, Tinf2, Zfp385a, Cyfip2, Cnot6l,
LOC100912167, Polr1a, Rcbtb2, Gstm4, Ubn1, RGD1559600, Spryd7, Hebp1, Ydjc, Npas2, Trib3, LOC102554026, Mzt1, Rpa1, Plk3, Lrp5, LOC102555644, Zcchc24, Igfals, Gsta4, Hnrnpa2b1, Cd1d1, Pisd, Tcf19, H2-q7-ps1,
Hnrnpll, Commd1, Cbx1, Psd3, Spon2, Ankrd44, Gch1, Cyp51, Crem, Stbd1, Unkl, Dguok, Acly, Tnfrsf1a, Ttc7b, Dlgap1, Cyp2t1, Tmem127, Sat2, Commd7, Entpd5, Atp11a, Mgat4b, Ube4b, Sh3yl1,
Msh3, Lix1l, Ghrl, Rnf170, Maf1, Pla2g12a, Igtp, Zfp654, Evi5, Itgav, Mafg, Fastkd2, Elovl2, Anp32a, Klrg1, Cgnl1, Acsl3, Cpne7, Lrat, Tmem62, Klf12, Arpp19, Hbs1l, Stard5, Bmp5,
Acy3, 1700020N01Rikl, Rasgrp3, Klhl2, Cyp1a2, Bmf, Cers6, Slc35e3, Tbc1d31, Fahd1, Rnpc3, Amigo2, Magi3, Elapor1, Senp7, Gstp1, Coq8a, Acadsb, Ugdh, Smlr1, Znrd2, Nsfl1c, Akr1d1, Abracl, Atxn7,
Zfp420, Hspb8, Xiap, Bdh1, Slc44a4, Cklf, Abca8a, Timm8a1, Cdkn2aip, Inhbc, Snapc1, Slc18a1, Mybbp1a, Fndc3a, Cav2, Tnfrsf9, Cryl1, Gpatch8, Adh1c, Avl9, Ufd1, Fmr1, Slc9d1, Maged1, Man1a2,
Mcm6, Gclc, Tom1l2, Jmjd1c, Tatdn3, Trmt61a, Nifk, Acp5, Sptbn2, Cldn10, Noc2l, LOC102551211, Sec63, Ndufv3, Ptgr1, S1pr1, Cxcl12, Ca14, Pdcd4, Slc25a10, Nqo2, Rps6ka5, Cfl2, Dscc1, Chac2,
Limk2, Txnrd1, Gpatch4, Psmd6, Ifgga2l1, Sbspon, Frmpd4, Psma5, Slc25a13, Armc9, Keap1, Riok3, Coq10a, Pdp2, Rangrf, Polr1f, Selenbp1, Ackr4, Golm1, Galnt11, Qtrt1, Prr15, Rbbp9, Ndst1, Abhd5,
Ccdc28b, Fbxo33, Mbtd1, Mt2, Epb41, Gsta3, Rnf128, Slc2a5, Mtmr7, Bop1, Cenpk, Tfpi, Abtb3, Alad, Ptprf, Eif2b3, Mdn1, Asf1a, ALDR5, Gnai3, Veph1, Abcb1a, Hamp, Tut4, Tsc22d1,
Gpc4, Hacd2, Ube2o, Nol9, Snap29, Aqp11, Glod4, Slc66a1, Hes6, Rwdd3, Ddx21, Rab40b, Bcl2l1, Etnk2, Dpysl2, Vil1, Abca1, Gpkow, Hsp90ab1, Hjv, Xrn1, Lgsn, Tent2, Ppan, Txlng,
Dram2, Ralgapa1, Lig3, Slc44a1, Arhgap32, Orai1, Anks4b, Rnase12, Slc35c2, Dnajb13, Thnsl1, Atosa, Zyg11b, Wdfy3, Steap3, Trim37, Hoga1, Mef2c, Ipmk, Irx1, Nadk2, Nfat5, Clybl, Gcnt2, Xpot,
Col6a3, Casp8ap2, Rexo4, Foxp1, Ttc8, Utp15, Pgrmc2, Phldb2, Tnrc6a, Abcc2, Arhgap24, Efna1, Slc30a10, Carhsp1, Nt5e, Tsku, Wdr12, Kctd5, Foxn3, Akip1, Sptan1, Galk2, Brd10, Tmem106c, Tgfb2,
Med4, Lrig1, Cldn25, Vav2, Cd82, Abcc3, Lpgat1, Dnajc10, Nr1i3, Rprm, Slc48a1, Cimap1b, Akr7a3, Arhgap12, Tbl1x, Cdip1, Prelid2, Nectin3, Cfhr1, LOC134484068, Ppp1r2, Cyp1a1, Ahrr, Lpar6, Pcp4, Vegfb,
Arhgap35, Spidr, Gar1, Prkd3, LOC102552343, Gtpbp4, Nr3c1, P2ry14, Abhd4, Slc25a51l1, Cdk2, Fmo4, Usp14, Tbcel, Il33, Nectin2, LOC102546432, Nampt, Fam89a, Gtf2h1, LOC102546572, Cxxc5, Adgrl2, Glcci1, Aldh6a1,
Aco2, Fbxo5, Gadd45b, Serinc5, Alas1, Mrps18c, Trmt6, Prmt5, Sox4, Trmt1, Snx1, Pnpla3, Or1n1b, Psmc5, Usp10, Zfp367, Pls1, Krt18
